# Facilitates Effects Icam-1 Ilc2 GSE158652 1

Organism: Mus musculus
Source: Enrichr library RNAseq Automatic GEO Signatures Mouse
Set type: genes differentially expressed between conditions of a GEO RNA-seq study

Up-regulated or higher (250):
Abcb1a, Ace, Acer2, Acod1, Acvrl1, Adgrf5, Adgrg5, Adgrl4, Afap1l1, Apoe, App, Aqp1, Arhgap30, Arhgef12, Arrdc3, Atp10d, Atp6v0d2, BC028528, Bcl2, Bcl2l11, Birc2, Blnk, Bmp6, Btg2, Calcrl,
Carhsp1, Cav1, Cav2, Cavin2, Ccl22, Ccl6, Ccl9, Ccr6, Cd14, Cd19, Cd2, Cd28, Cd300lf, Cd3d, Cd4, Cd5, Cd55, Cd5l, Cd6, Cd74, Cd83, Cd9, Cep85l, Chd7, Chi3l1,
Chia1, Chil3, Ckap4, Cldn5, Clec14a, Clec1a, Clec7a, Clic5, Cnn3, Col4a1, Col4a2, Cpm, Csf1r, Csf2rb, Ctsh, Cxcl15, Cybb, Cyp4b1, Dab2, Dhrs3, Dock9, Dstyk, Dusp2, Dynlt1b, Ece1,
Efnb2, Egfl7, Ell2, Eng, Enpp1, Entpd1, Ephb4, Esam, Fcgr2b, Fgd2, Fn1, Foxp3, Garre1, Gbp7, Gimap3, Gimap4, Gimap6, Gm11942, Gm13410, Gm15459, Gpcpd1, Gpihbp1, Gramd2b, H2-Aa, H2-Ab1,
H2-DMb2, H2-Eb1, Hdc, Heg1, Hepacam2, Herpud1, Hopx, Hpgd, Hsd11b1, Hspa1a, Hspa1b, Hspa5, Hyou1, Ifi202b, Ifi203-ps, Ifnar1, Ifrd1, Ighm, Ighv1-78, Ighv12-3, Igkv19-93, Igkv4-91, Iglc1, Iglc2, Iglv1,
Ikzf2, Il1b, Il21r, Il6st, Ipcef1, Itga1, Itgam, Kbtbd11, Kdr, Klf2, Lats2, Lck, Lcn2, Lonrf1, Lrrc32, Ltf, Ly6c1, Ly6d, Lyz2, Malt1, Man2b1, Mcf2l, Mef2c, Mrc1, Muc1,
Myo1f, Myzap, Naa25, Napsa, Nckap5, Ncmap, Neurl3, Nfib, Ngp, Nherf2, Nrn1, Nxpe1-ps, Ocel1, Id3, Pde2a, Pknox2, Plek, Pltp, Plvap, Podnl1, Podxl, Ppp1r15a, Prickle1, Prmt2ip, Ptprb,
Ptprc, Ptprk, Pycr2, Ramp2, Rasa3, Rasip1, Rbl2, Rel, Rassf4, Ripor2, Rnf26rt, Rnpep, Rsrp1, S100a9, S1pr1, Sc5d, Cd36, Scd1, Sdcbp2, Selenop, Sell, Sema3c, Sema3g, Serpinb9, Sftpa1,
Slamf6, Slc28a2, Slc38a2, Slco2a1, Slco2b1, Slco4c1, Smad6, Snx18, Snx9, Sparcl1, Spata13, Sptan1, Ssh2, Syk, Tank, Tcf7, Tcn2, Tcp11l2, Tek, Tent5c, Tgm2, Thbd, Thbs1, Tie1, Timp3,
Tjp1, Tle1, Tmem100, Tmem123, Tmem204, Tnfaip2, Tnfrsf1b, Tns2, Tpsab1, Trac, Trafd1, Trf, Trib2, Trp53inp2, Tspan7, Ttn, Ube2h, Utrn, Vegfa, Vps37b, Vsir, Vwf, Wdfy4, Xbp1, Zbtb46

Down-regulated or lower (250):
Acot7, Adarb1, Adsl, Apex1, Apol7e, Aprt, Arg1, Atp5f1b, Atp5f1d, Atp5mc1, Atxn10, Bace2, Basp1, Batf, Bcap29, Bcl3, Bhlhb9, Bhlhe40, Bola2, Bst2, Bysl, C1qbp, Casp3, Casp4, Ccr8,
Cct7, Cdk4, Cisd1, Cish, Clns1a, Csrp1, Cst7, Ctse, Cxcl2, Cxcr4, Cxcr6, Cystm1, Ddx56, Dkc1, Dkk3, Dpy30, Dscaml1, Dut, Eef1akmt1, Eef1d, Eef1g, Eif5a, Eif6, Eno1, Hlf,
Epx, Erg28, Erh, Ero1a, Fbl, Fdps, Furin, G3bp1, Gadd45gip1, Gapdh, Gar1, Gart, Ggh, Gm10053, Cycs, Gm12222, Gm15500, GM20390, Gm8741, Gpr183, Gpr25, Gprasp2, H2-K1, Hbegf, Hdgf, Hnrnpab,
Hnrnpd, Hs3st1, Hspa8, Hspd1, Hspe1, Id2, Ifi206, Ifi47, Igkv12-89, Il10ra, Il12rb1, Il13, Il1r2, Il2ra, Il5, Il9, Irgm1, Itm2b, Jag1, Klk8, Lars2, Ldha, Ldlrad4, Lgals1, Lgals3bp,
Lif, Lig1, Lpcat2, Lpcat3, Lrrc58, Lsm4, Ly6a, Fez1, Map3k8, Mapkapk3, Mcm6, Mif, Mmp10, Mndal, Mri1, Mrpl12, Mrpl20, Mrpl36, Mrps34, Mrps28, Msc, Mthfd1, Naca, Ncstn, Ndufc2,
Nek6, Nhp2, Nme1, Noc2l, Nolc1, Nop10, Nop16, Nop58, Npm1, Npnt, Nucleolin, Nudc, Nup107, Nutf2-ps1, Oaf, Orc6, Palld, Pclaf, Pex19, Phb1, Phb2, Pin1, Polr2c, Polr3h, Ppa1,
Pparg, Ppia, Ppp1r14b, Prdx2, Prg2, Prmt1, Psma5, Psmb3, Psmb5, Psmb8, Psmd8, Ptma, Pum3, Pxdc1, Rack1, Rad23a, Ramp1, Ran, Ranbp1, Rbx1, Rgs1, Rnf19b, Rpl13, Rpl15, Rpl18,
Rpl18a, Rpl27, Rpl28, Rpl31, Rpl36al, Rpl36a, Rpl37, Rpl38, Rpl6, Rpl7a, Rplp0, Rplp1, Rplp2, Rps11, Rps15, Rps16, Rps17, Rps23, Rps26, Rps29, Rps8, Rpsa, Rrm2, Rrp1b, Rtcb, Sdhd,
Serbp1, Serpina3g, Sfxn1, Sh3bgrl3, Shmt2, Siva1, Slc19a1, Slc25a5, Snrnp40, Snrpd1, Snrpf, Srm, Srp9, St6galnac6, Sufu, Sumo2, Syngr2, Tagln2, Tbl3, Tcp1, Tfdp1, Thop1, Timm17a, Timm23, Tipin,
Tk1, Tle3, Tmem109, Tmem147, Tmsb4x, Tnfsf11, Tomm5, Trp53, Tspan3, Tspo, Ttc39b, Ttc39c, Tuba1b, Tubb6, Tubg1, Txn1, Txndc17, U2af1, Usp50, Vdac2, Wdr77, Ybx3, Zdhhc13

Study: GSE158652
